Organism: Homo sapiens
Source: Harmonizome dataset LINCS L1000 CMAP Signatures of Differentially Expressed Genes for Small Molecules
Set type: small molecule perturbation
Association: gene-small molecule associations by differential expression of gene following small molecule perturbation
Measurement: gene expression by L1000 assay

Increased expression (82):
- 1060P11.3
- ACTN1 (actinin alpha 1)
- ADM (adrenomedullin)
- ALDH2 (aldehyde dehydrogenase 2 family member)
- AREG (amphiregulin)
- ARHGAP29 (Rho GTPase activating protein 29)
- ASAH1 (N-acylsphingosine amidohydrolase 1)
- ASNS (asparagine synthetase (glutamine-hydrolyzing))
- ATF3 (activating transcription factor 3)
- ATP13A3 (ATPase 13A3)
- BMP2 (bone morphogenetic protein 2)
- CACNA1A (calcium voltage-gated channel subunit alpha1 A)
- CEBPB (CCAAT enhancer binding protein beta)
- CEP57 (centrosomal protein 57)
- CES1 (carboxylesterase 1)
- CHI3L1 (chitinase 3 like 1)
- CRABP1 (cellular retinoic acid binding protein 1)
- CXCL8 (C-X-C motif chemokine ligand 8)
- DDIT4 (DNA damage inducible transcript 4)
- ELK3 (ETS transcription factor ELK3)
- F2RL1 (F2R like trypsin receptor 1)
- F3 (coagulation factor III, tissue factor)
- FAM107A (family with sequence similarity 107 member A)
- FNDC3B (fibronectin type III domain containing 3B)
- FOSL1 (FOS like 1, AP-1 transcription factor subunit)
- G0S2 (G0/G1 switch 2)
- GRIA2 (glutamate ionotropic receptor AMPA type subunit 2)
- HES1 (hes family bHLH transcription factor 1)
- HSD11B1 (hydroxysteroid 11-beta dehydrogenase 1)
- ICAM1 (intercellular adhesion molecule 1)
- IER3 (immediate early response 3)
- IL32 (interleukin 32)
- INSM1 (INSM transcriptional repressor 1)
- ITGA6 (integrin subunit alpha 6)
- KDM5A (lysine demethylase 5A)
- KIF5C (kinesin family member 5C)
- KLHL9 (kelch like family member 9)
- LAMB3 (laminin subunit beta 3)
- LDLR (low density lipoprotein receptor)
- LGR5 (leucine rich repeat containing G protein-coupled receptor 5)
- MAFF (MAF bZIP transcription factor F)
- MAPKAPK5 (MAPK activated protein kinase 5)
- MECOM (MDS1 and EVI1 complex locus)
- MGLL (monoglyceride lipase)
- MT1E (metallothionein 1E)
- MT1G (metallothionein 1G)
- MT1H (metallothionein 1H)
- MT1HL1 (metallothionein 1H like 1)
- MT1X (metallothionein 1X)
- OXA1L (OXA1L mitochondrial inner membrane insertase)
- PARL (presenilin associated rhomboid like)
- PHLDA2 (pleckstrin homology like domain family A member 2)
- PKP2 (plakophilin 2)
- PLAU (plasminogen activator, urokinase)
- PLAUR (plasminogen activator, urokinase receptor)
- PPARG (peroxisome proliferator activated receptor gamma)
- PROM1 (prominin 1)
- PSMD2 (proteasome 26S subunit ubiquitin receptor, non-ATPase 2)
- PSMF1 (proteasome inhibitor subunit 1)
- RDX (radixin)
- RNF167 (ring finger protein 167)
- RRAGD (Ras related GTP binding D)
- S100A2 (S100 calcium binding protein A2)
- S100A8 (S100 calcium binding protein A8)
- S100A9 (S100 calcium binding protein A9)
- SAT1 (spermidine/spermine N1-acetyltransferase 1)
- SCG5 (secretogranin V)
- SERPINE1 (serpin family E member 1)
- SQSTM1 (sequestosome 1)
- STX1A (syntaxin 1A)
- TCIM (transcriptional and immune response regulator)
- TFAP2B (transcription factor AP-2 beta)
- TLE1 (TLE family member 1, transcriptional corepressor)
- TM4SF1 (transmembrane 4 L six family member 1)
- TNFAIP3 (TNF alpha induced protein 3)
- TPD52 (tumor protein D52)
- TSC22D1 (TSC22 domain family member 1)
- TSKU (tsukushi, small leucine rich proteoglycan)
- UCHL1 (ubiquitin C-terminal hydrolase L1)
- VEGFA (vascular endothelial growth factor A)
- VTCN1 (V-set domain containing T cell activation inhibitor 1)
- WIF1 (Wnt inhibitory factor 1)

Decreased expression (54):
ABCC5 ACP3 ADRB2 AKAP1 ALDH4A1 ANKRD36B ANXA1 ANXA2 BANK1 BCHE BPTF C6orf62 C7 CAST CEBPZ CFD CPA3 CPS1 CXCL12 DPYSL2 DPYSL3 ELP1 EPHA3 FHL1 GJA1
HOXC6 HSPA8 ID1 KCNJ15 KIAA0753 LUC7L3 MAP4K4 MSMB NBPF10 NELL2 NR2F2 PIEZO2 PRKCA PTGER4 PTPRC RTN2 S100A10 SCUBE2 SERINC5 SERPINA5 SLC5A3 SORL1 SULF1 TCN1 TOP2A
TPBG TRIM22 VCAN ZNF586

Gene set: BRD-K33086940_JAS07_007_HEPG2_6.0_h_10.0_um
